Organism: Homo sapiens
Source: Harmonizome dataset LINCS L1000 CMAP Signatures of Differentially Expressed Genes for Small Molecules
Set type: small molecule perturbation
Association: gene-small molecule associations by differential expression of gene following small molecule perturbation
Measurement: gene expression by L1000 assay

Increased expression (70):
1060P11.3 ACP5 APP ARG2 ASPN CA2 CCR2 CD44 CD74 CLEC4A CPE DENND1B DEPP1 DIPK1A DKK3 EXT1 FLT1 FOS GJA1 GNAQ GRB7 H1-2 H2BC5 H4C3 HLA-B
HLA-DQB1 IDH2 IER3 IL17RB ISG15 ITGA4 ITM2C JCAD KIAA0930 LAMP3 LMO3 LPAR6 LTB MAOA MFAP2 MMP9 NDRG1 NPTX2 P3H2 PDE4A PLEKHM1 PMM2 PRPF40A PSMB9 PSPH
PTPRE PYCARD RAPGEF5 RFTN1 RGS10 SDC1 SDC2 SHB SIRPA SNX10 SPARC SPON2 SUPV3L1 TGFA TMEM158 TMEM176B TNNT1 TUBA1A VEGFA XIST

Decreased expression (75):
ACBD3, ADO, AGR2, ALDH1A1, ALDH3A1, APOD, AURKA, CD24, CDC20, CDC25A, CEBPA, CXCL2, CXCL8, DCLK1, DDX17, DDX3Y, DHRS2, DKK1, DNAJB1, EAPP, FMO2, FZD7, GATA3, HBB, HMOX1,
IGFBP4, JMJD6, KRT14, KRT17, KRT7, LMNA, MAL, MARCKS, MSH6, MYC, NID2, NR4A2, NRN1, NUP62, PCNA, PFKFB3, PFKP, PIK3R1, PNN, PTGS2, RARRES1, RBM15, RCAN1, RGS2, RPL27A,
RPP38, RPS11, SACS, SERPINB5, SFN, SFRP1, SLC19A2, SLC75A1, SORBS1, SPRY2, SRC, SUV39H1, TCN1, TENT5A, TFAP2B, TFF1, TGFBR2, TIMP4, TIPARP, UPK1B, USP1, WEE1, XBP1, YTHDF1, ZBTB38

Gene set: BRD-K81814927_-666_HT29_6.0_h_10.0_um
